Perturbed factor: SNAI2 (DataSet_01_225)
Species: Homo sapiens
Database: KnockTF
Method: differential expression after knockdown or knockout of a transcription factor or cofactor; direction is not given

Most changed genes, in the source's order (500):
ZPBP, ALOX12B, HESX1, CSF3, BMPER, AADACL2, UMODL1, GPR158, NKX2-3, ROR2, CD69, PLCXD3, WNT11, LIN28A, PCDHAC2, WIF1, FAM167A-AS1, APOL5, BTBD18, RNASE6, CFAP299, PDILT, ALKAL2, RGL4, SCN3A,
SLC22A13, SNX31, AGBL1, LRRC55, KIAA0319, ERMN, INSYN2A, PDE6C, IL7, SPATA9, LOC100128239, RPE65, CDKN2B-AS1, LOC285419, OR2L13, LBX1, PANX3, TCIM, PRSS27, TMEM114, LINC02880, DOCK3, HYAL6P, SIAH3, USH2A,
NKX2-2, DSG1, APOL3, ACTRT2, CCDC110, SMCP, BNIPL, LRRC19, PPFIA4, CCL2, SLC2A2, NEUROG2, LOC283038, LILRA3, CES5A, EYA2, BMP4, NR3C2, CEBPA, TECRL, HAO1, JCHAIN, PRDM7, TRIM63, KRT80,
DRD4, SPG7, KRT35, CSF2, ENDOU, FMO6P, PPBP, CDH16, KRTDAP, TMEM45B, CRTAM, ZNF157, SEMA3B, BSPRY, CALB2, MAFB, SELE, DHRS9, CHST6, LGI2, SBSN, PNPLA1, C11orf96, SGPP2, MYO5C,
CNFN, SERPINB3, UGT2B17, LOXHD1, DSC1, SDR9C7, IGFN1, ZNF750, KCNA7, SLC27A2, KCNA4, TGM1, TTC39A, WFDC5, TSSK4, NLRP6, NOTCH3, TMPRSS4, TCN1, IL33, LYPD5, HOPX, DEFB1, VCAN, PI3,
ABCA12, SCG3, ANKRD22, HYAL1, KRT23, RHCG, RRAD, NHERF2, GPR146, SULT2B1, CEACAM6, S100P, MNX1, HES5, GRHL1, SLAMF9, MAMDC2, CRCT1, KRT1, TMPRSS11E, SPINK7, EPHX3, NECTIN4, SCNN1B, SOX8,
SNORA71A, SPI1, GOLT1A, TMTC1, SACK1C, CAPN8, HK3, HAS2, LYPD3, L1CAM, IVL, AQP9, SLAIN1, DYNLRB2, COBL, LY6D, SLC10A4, ENO2, SLC27A6, RP1L1, IGFL2, XKRX, CALML5, KRT4, BBOX1,
TMEM121B, TMEM125, NIPAL4, PGLYRP4, SLC39A2, SCNN1A, NACAD, AGXT2, NMU, S100A7, ENTPD2, SORT1, CYFIP2, NPNT, CLIC3, WFDC12, KLK11, ITGA4, S100A12, PRSS35, GPAT3, SPINK5, KBTBD11, SEMA4D, CCNA1,
MAL, GLDC, VIM, TBX15, TMEM79, SLC4A10, CRB2, ALDH3B2, DNAI7, GRHL3, SERPINB4, SGIP1, FAM106A, PLA2G3, GUCY1B1, CLDN8, RPTN, C3, LOC440704, KLK7, GPR18, SLC35D3, OVOL1, CYP1B1, APOE,
CDH11, FOXN1, KLK6, COL9A1, DRC5, ADAP2, P2RX5, CACNG3, SOX21, MAGEA1, UPK1B, SUSD5, ASPRV1, FA2H, OCLN, KRT78, SCEL, S100A9, MAP1B, DEGS2, RHOV, GGT6, TMEM170B, METRNL, SERPINA6,
CFH, CNTNAP2, CDSN, RASD1, DLX5, CRYAB, AIF1L, ESYT3, ARFGEF3, FBN1, ZSCAN16, C2CD4A, FAM171A2, SERPINB13, LOC286083, SLPI, BICDL2, NDST3, VGLL1, GLS2, COL5A2, GPC4, TNNI2, NDRG2, NRARP,
PLGLB2, VNN1, LOC402160, BLNK, IL33R, MCAM, LNX1, GPR160, S100A8, KRT16, A2ML1, HTR5A, ENTREP2, VN1R5, GPM6B, GAB2, DCDC2, ESM1, SLCO4A1, FOXE3, IGFBPL1, FETUB, STK32B, GDPD3, SLC28A3,
HPGD, PPL, SPRR4, TGM2, ATP6V1C2, MSRB3, MYO16, DIRC1, NEFL, TTC9, MYO5B, PLBD1, RAPGEFL1, MGAT4A, MAL2, PADI2, GLT8D2, SPNS2, CD300C, ADGRE2, INHBB, ATP2C2, SYCE2, HSPB8, NLRP10,
LPXN, LRATD1, INSL5, CYGB, LHX5, SYCP2, POU2F2, DNM1, LINC02716, SYNPO, KLK10, CYTL1, GOLGA7B, FBXL7, CST6, KRT13, EFNA3, EMP3, RNASE7, SVIP, IMPA2, PAPSS2, FOXQ1, ABLIM1, LRP1B,
TPRXL, FOXA3, LMO7, CWH43, EPCAM, RASSF5, TEX55, CALB1, RBM24, MYL7, AADAC, AOX2P, KLK13, ATP12A, EGR3, MTMR7, MIR17HG, DEFB129, RGS2, GK3, C3orf18, ZNF185, TGFB1I1, C8G, INS,
LRRC8B, ZBTB32, LRRC4, RBP5, SYT1, PTGES, SLCO2A1, CSPG4, STX19, PLEKHA7, AGR3, RORA, PRR15, NECTIN3, CA2, TM7SF2, ZSWIM4, THBD, TIPE3, AANAT, GLRB, HMOX1, GK, HOOK1, HSF5,
RAB11FIP1, KLK5, NUAK1, DEFB122, CLDN17, COLEC10, CDK18, CXCL13, ANGPTL4, MUC1, EFEMP2, CLDN4, MMP2, SYNC, RBMS3, SPINK6, UBASH3A, FBXO2, ZSWIM2, CCR5, IZUMO1, SYP, NR4A2, ATP6V0E2, FSHR,
TCEAL7, KLK8, GPR68, LVRN, STEAP4, SLC12A5, TMEM151A, MATN3, CLDN1, CPVL, TDRD9, CRYBA2, CCDC102A, ATXN3L, CFD, BRDT, DSC2, KHK, TNF, GPR22, WNT8B, UMOD, CRIP2, KLF4, KRTAP3-3,
MXD1, EXOC6, PPFIBP2, E2F8, GLB1L2, MRAS, TMPRSS13, RRAGD, RAB27B, SPRR1A, OSR1, GPR25, ASZ1, PNLIPRP2, CLEC5A, TUBA1A, CPA4, FUT3, ANXA6, GJB6, BST2, ANKRD31, CRISPLD1, NFATC2, DNAJB7,
OSBP2, ADAMTS15, LGALS1, NR2F1, MCF2L2, SLC26A9, C11orf87, IGFBP6, TNFSF15, SIPA1L2, DBNDD1, DGAT2, RGS9BP, SLITRK1, RGS17, FOXL2, KCNV1, CRISP3, SAMHD1, GLTP, TXNIP, SV2A, PTX3, KIF13B, GAL3ST1
